# tcf3 21972416 linnegflt3poscd127posly6dneg bone marrow lof mouse gpl1261 gse27402

Organism: Mus musculus
Source: Enrichr library TF-LOF Expression from GEO
Set type: genes differentially expressed after knockdown, knockout, mutation or overexpression of the named gene
Resource: http://www.ncbi.nlm.nih.gov/geo/

Up-regulated or higher (288):
Utf1, Smim20, Ndp, Hnrnpu, Pard3b, Sema4b, 4921527H02Rik, Cby3, Rassf9, Dlgap3, Etos1, Lmtk3, Jpx, AI256396, Hspa5, Btc, Scarf2, Arhgdig, BC004004, Glcci1, Sema3a, Eif3l, St3gal5, 4930449C09Rik, Vhl,
Fgf4, Map6d1, Ccl11, 1810015A16Rik, Styx, Cdx1, Dab2, Ptprk, D19Ertd200e, Gm13075, Bmx, 1110008E08Rik, AU022436, Bmf, Ddr1, Mtrfr, Rad18, Calm1, Btbd8, H2aj, 1700003E24Rik, Chrm1, Slc2a12, Ip6k3, Adamts5,
Mapkapk3, 4930521O11Rik, Prodh2, Aspscr1, Cabp1, 6330403N20Rik, 1810028F09Rik, Itga4, 1110028F11Rik, Gp1ba, Tcl1b3, Zdhhc12, Csf1, Camk2a, Bola2, Tmprss11g, Rassf4, Kdf1, Riok1, Rragd, Fbxl19, Fdft1, Cystm1, Gnpnat1, Kpnb1,
Tmem184c, Tmc1, Sil1, Ltb4r2, Gcnt1, Sat2, Col6a2, Dbn1, Rfc2, Slc25a39, Klf9, Nmd3, C9, Rbm14, Sparcl1, Cyp4f41-ps, Speer4a1, Cimip2a, Dock6, Map2k4, C76533, Adam32, Phb2, 2900022B07Rik, Tigd5,
Kbtbd13, AW049021, 4921524M04Rik, Tmem44, Phka1, Rps6ka2, Zfp800, Gabrg2, Sun1, Nenf, Nfatc2ip, Defb15, Cetn1, Fra10ac1, 4930550C14Rik, Sod1, Psmb3, Pik3ap1, Iglv1, Actr1b, 4930533N22Rik, Hspg2, Gm10839, Igdcc3, Tmem229b,
Syt7, Mif, Sp6, Cplx1, Vmn1r15, Ano3, Tlr3, Actr1a, Pdzd8, Layn, Zfp788, Cenpa, Atxn7l1, Gm19835, Rasef, Nkx6-1, Sema3b, Papss2, Rfng, Shc3, Habp4, Tnnt2, Cxcl1, Eftud2, LOC432842,
4933417O13Rik, Prelp, Dnah11, Syt6, Fst, Pla2g2c, Spats2l, Sbf2, Necab1, Sox30, Matn3, Igf2bp3, Hoxb5, Thyn1, Nkain1, 9530002O20Rik, Stpg4, Gm15408, Fgfr4, Ntn4, Hagh, 4933431M02Rik, Ptar1, Pramel7, Fam236c,
Pbsn, Cip2a, Fgfr3, Cyp21a1, 1810008B01Rik, Myzap, 2900064K03Rik, Pam, Defb41, Spinkl, Mapk7, 1700120K04Rik, Dydc1, Aadacl2fm1, Krtap4-1, Ccdc146, Kl, Sel1l, Slc2a5, Redrum, 1700029M03Rik, Neurod4, Axin1, Slc32a1, Slc25a15,
Col4a5, Ighm, AW125646, 3110037L02Rik, D8Ertd124e, Tmem69, Troap, C80276, Defa-rs10, 6430709C05Rik, Pcdhac1, 4933407A17Rik, Ubxn11, Col19a1, Trim17, Slc25a12, Slc4a4, Ppp1r3g, Pgp, Zfp217, Aadacl4fm5, Ggt6, Ccdc177, Gabrb2, Mtmr9,
Lhx5, Unc5b, Gtsf1, Otop1, Muc13, Svopl, Clip4, Drc12, Zfy2, Minpp1, Pramel25, Kcnc1, Pdcd5, Csmd1, Ppp1r36dn, Gdf3, Cp, Kcnf1, Pax6, B4galnt2, Cdyl2, C79657, Defb1, Nfatc4, Fndc9,
Cnga1, Rap1gap, Samhd1, Ttc16, Cdyl, Crb3, Clec1a, 2900041M22Rik, Cbln1os, Add2, 4930588G05Rik, Dbil5, Sorbs2, Nop10, Stpg1, Prickle1, Gnb1, Esrp2, Tbl1xr1, Cmc2, Ptpn13, Ube2d2b, Synj2, Id1, 3110054G05Rik,
Fbn1, AU040972, Sclt1, Pou6f1, Ajm1, Phf7, Gfra3, Ndufa2, Col1a2, Rhbdd2, Ube2ql1, Cadm2, Mpp2

Down-regulated or lower (578):
1110038F14Rik, 1600014C10Rik, 2610002J23Rik, 5430434G16Rik, 5730458M16Rik, 9630023C09Rik, A230061C15Rik, AA407175, Abhd15, Abhd17b, Abtb2, Acap1, Acin1, Ccr9, Actn2, Adamts10, Adss1, Afap1l1, Agbl5, Ago4, Akap13, Akap19, Akirin1, Akna, Alg11,
Alox5ap, Als2cl, Anapc10, Anapc16, Angpt1, Ankrd12, Anxa1, Apaf1, Apcdd1, Arhgap25, Arhgap9, Arhgef3, Arl8a, Armc3, Arpp21, Dok1, As3mt, Atp10d, Atp11b, Atp11c, Atp5mf, Atp6v1g2, AW046287, AW112010, AW549877,
B2m, B430305J03Rik, Bank1, Baz2b, BC004004, Bcl11a, Bcl7a, Bfar, Birc2, Blnk, Bmal1, Bmi1, Bnip5, Brd8, Calm2, Calm4, Camkk1, Camkmt, Cand2, Capn5, Capza1, Casp4, Cbx1, Ccnd3, Ccng2,
Ccnh, Cct4, Cd33, Cd47, Cd72, Cd86, Cd93, Cdc40, Cdc50a, Cdk19, Celf1, Celf2, Cep19, Cert1, Cfap210, Cfap418, Chd9, Chga, Chrnb1, Ckap4, Clcf1, Clcn5, Clk1, Clu, Cmah,
Cmip, Cmtm7, Cnih4, Cnot8, Cobll1, Commd1, Cox6a2, Cox6c, Coxfa4l3, Crcp, Crebbp, Crebzf, Crem, Crispld2, Crot, Csf3r, Csnk1g3, Ctla2b, Ctnnb1, Ctso, Cxxc5, Cyfip2, D13Ertd37e, Dancr, Dapk1,
Dcakd, Ddx5, Ddx60, Dennd1c, Dennd6b, Desi1, Dgka, Dip2a, Dipk1b, Dmwd, Dnajc14, Dnm1l, Dntt, Dock11, Dpy19l4, Dst, Dtx3, Dyrk2, Dzip1, Dzip3, E430014B02Rik, Eaf1, Eaf2, Eda, Egfl7,
Eif3e, Eif4a1, Eif4g2, Emc3, Emp1, Endou, Epb41l2, Erdr1x, Esco1, Esd, Etnk1, Ets1, Extl2, Ezr, Fads2, Fam43a, Fbn1, Fbp1, Fcrl1, Fgf13, Fgfr1op2, Fhip1b, Foxo1, Fubp1, G3bp2,
Gbp10, Gbp2, Ggta1, Gimap6, Gimap9, Glis3, Gm10335, Gm10785, Gm10835, Gm17066, Gm38457, Gm4285, Gm5526, Gm7072, Gnai3, Gng10, Gpr174, Grk2, Gtf2e2, Gtpbp2, H2-D1, H2-K1, H2-Q6, H2-Q7, H2bc4,
H3c14, Hapstr1, Hars2, Hbb-bs, Heca, Herc4, Hjurp, Hlx, Hmga2, Hnrnpa1, Cpd, Hpse, Icam1, Idh1, Ifi203, Ifih1, Ifitm3, Ift81, Igf1r, Igh-VJ558, Ighm, Ik, Ikbip, Ikzf1, Il12a,
Il15, Il16, Il17ra, Il17rc, Il17re, Il27ra, Il7r, Ilkap, Immp1l, Impact, Rif1, Insl6, Ipcef1, Ipo11, Irf1, Irgm2, Isg20, Isoc1, Itpkb, Ivns1abp, Jakmip1, Kansl1l, Kbtbd2, Kbtbd7, Elk3, Kdm1b,
Kdm3a, Khdrbs1, Mpp1, Kit, Klhl7, Krtcap2, Lat, Lck, Ldhb, Lims1, LOC100046149, Lrch4, Ltbp3, Ly6a, Lyl1, Lypla1, Lyst, Lyz1, Lyz2, Maco1, Macroh2a1, Mad2l2, Magi3, Magoh, Map2k7,
Map3k8, Map4k2, Map7, Mapk1ip1l, Mbnl2, Med31, Med7, Mef2a, Mef2d, Meis1, Mesd, Mfng, Mier3, Mir99ahg, Mlxip, Mob4, Mroh2a, Mrpl24, Mrpl35, Ms4a6b, Msh6, Msl2, Mta3, Mtf2, Mtmr6,
Mtss1, Myo15b, Myog, N4bp2, Nabp1, Nars2, Nat1, Nckap1l, Ndrg1, Ndufc2, Necap1, Nemf, Nfatc2, Nfkbia, Nfkbiz, Nfx1, Nhej1, Nipsnap1, Nit1, Nkap, Nlrc3, Nmrk1, Nop16, Nosip, Notch1,
Npl, Nr2c2, Nr3c1, Nsd3, Nsmaf, Nxpe3, Oasl2, Obsl1, Oga, Oplah, Ormdl1, Osgepl1, P2ry13, P2ry14, Padi2, Padi3, Paip2, Pals1, Paqr8, Parp1, Pcgf5, Pde4b, Pde5a, Pde7a, Pdgfrb,
Pdlim2, Pdlim7, Peak1, Pear1, Pfdn4, Pglyrp2, Pgm2l1, Phf14, Phf20l1, Phf3, Pik3ap1, Pik3cg, Pik3ip1, Pik3r1, Pip4k2a, Plcg1, Plekha2, Pnet-ps, Pnn, Ppm1b, Ppp1r13b, Ppp1r18, Ppp1r3b, Ppp3ca, Ppp5c,
Ppt1, Prkca, Prkcq, Psmd13, Pstpip1, Ptpn22, Pttg1ip, Pum2, Pygm, Rab11fip5, Rab14, Rab2b, Rab7b, Ralgds, Ramp1, Ranbp10, Rap1a, Rapgef3, Rasal3, Rasgrp3, Rbm43, Rbm5, Rel, Rftn2, Rgl1,
Rhbdl3, Rhobtb3, Rhoh, Rlf, Rnasel, Rnf213, Robo4, Ropn1l, Rpl10a, Rpl21, Rpl22l1, Rpl26, Rpl31-ps12, Rpl35a, Rpl36, Rpl37rt, Rpl5, Rps18-ps6, Rps21, Rps6kb2, Rps7, Rps8, Rpusd4, Rtf2, Rtp4,
Sapcd1, Sarnp, Scd2, Scyl3, Sdc4, Sec63, Senp7, Senp8, Serinc3, Serpinb6a, Serpinb6b, Sfi1, Sft2d1, Sgce, Sh2d5, Sh3bp5, Sin3b, Sirpa, Sirt3, Slc12a6, Slc25a36, Slc25a45, Slc27a2, Slc28a2, Slc29a3,
Slc35a5, Slc35f6, Slc5a3, Slco3a1, Smad4, Smim15, Smpdl3a, Smu1, Snhg1, Snn, Snord22, Snrnp27, Snrpa1, Snrpe, Snx13, Snx9, Socs6, Sod1, Sox4, Spata13, Specc1, Spint2, Sptan1, Sqor, Srp14,
Srsf7, Sstr2, St3gal6, St6galnac3, St7l, Stat1, Stim2, Stk17b, Stx5a, Supt20, Taf7, Tanc2, Tap1, Tapt1, Tbc1d10c, Tbc1d2b, Tbk1, Tbxa2r, Tcf12, Tcf3, Tcf7l2, Tcl1, Tecpr1, Tef, Tes,
Tespa1, Tfam, Tfrc, Tha1, Thsd1, Tia1, Tle2, Tlr7, Tmed7, Tmem230, Tmem254, Tmem98, Tmprss3, Tmt1a, Tmtc3, Tmx3, Tnfaip8, Tnfrsf19, Tnfrsf1b, Tpcn1, Tprg1l, Tpt1-ps3, Trim21, Trim5, Trip11,
Trmt11, Trnau1ap, Trp53inp1, Tsacc, Tspan32, Txndc12, Txndc17, Uba7, Ubash3b, Ubc, Ube2b, Ube2d3, Ube4a, Usf1, Usp18, Vit, Vps13d, Vta1, Wapl, Wasf2, Wdfy1, Wipf1, Wnk1, Wrn, Xaf1,
Xpc, Xrcc6, Ypel5, Zbtb20, Zfas1, Zfhx3, Zfp157, Zfp281, Zfp467, Zfp52, Zfp526, Zfp579, Zfp658, Zfp719, Zfp729a, Zfp770, Zfp871, Zfp932, Zfp944, Zfp949, Zfp963, Zfx, Zkscan14, Zkscan3, Zmym2,
Zmynd8, Zyx

Study: GSE27402
